TMEM19
Homo sapiens, Harmonizome dataset CM4AI KOLF21J CRISPRi Gene Perturbation Atlas

transmembrane protein 19.  (NCBI Entrez Gene Database, 55266)

Set type: gene perturbation
Association: gene-gene perturbation associations by differential expression of gene A following perturbation of gene B
Measurement: gene expression by RNA-seq

Increased expression (263):
CHRFAM7A, LPA, DAW1, TTLL2, SLCO1B1, WDR93, CX3CL1, ARHGEF15, RBM46, FAM209B, MSC, NOX3, SP100, HLF, EBF4, NAPSA, MCHR1, ATP5MGL, NAT2, NMUR1, WAS, NFILZ, EGR2, ITGAM, KANK4,
CCNB3, HAND1, GSTM5, OR2AG2, C6orf58, SULT1A3, DDN, OR2B6, C11orf52, FBXL8, NWD1, ARHGEF25, ADGRE3, KLRK1, RXRA, GADL1, HCRTR1, CD46, SLC35G5, ELL, CMBL, TNFSF10, MGARP, CSNK2A3, GMNC,
LRRIQ1, S100A2, LRRC63, LBX2, PTK6, ETV2, CYP27B1, GNAT1, ZNF556, TAL2, SPINT3, ZNF181, HCRTR2, TRIM74, MAS1, MYL3, GUCY2F, MPP4, PTGER2, LGALS2, GPR55, NHERF4, TRPC7, ADGRG7, STX11,
MUSTN1, TFF3, PROX2, IFIT1B, SYT15, OTOS, MROH5, CCDC42, LTB4R2, AVPR1B, LRRC75B, CIMAP1D, CCDC196, TMEM270, CIROP, CABCOCO1, MINAR2, CBLIF, PLAAT2, SQOR, H2BC1, YPEL4, FAM217A, ABHD15, PTH,
CPNE6, FAM3D, HBA2, MEP1A, P2RY8, CPNE8-AS1, OR5P3, UPK3B, INHBB, DNAJC5G, WDR87, ZDHHC16, RNASE4, THUMPD1, VCX3A, C6, POLD2, KLRF1, CDK7, ZIC4, CBLN3, IL31RA, NXPE1, DMP1, TMEM95,
GIP, OR14K1, ERICH3, OR56A4, GP5, EFCAB3, HSD17B13, MAMDC4, VNN2, CRYBB3, TIGD3, KLF1, WFDC6, TSNAXIP1, KCNK5, TMEM132E, ANKRD62, ONECUT3, FEZF2, DCAF12L1, STAB1, PCDHGB5, PCDHGB2, A3GALT2, CCDC154,
QNG1, GFI1B, WFDC8, SLC6A17, MAB21L2, RGS8, PFN4, IGSF10, TSPAN19, RIPK3, SERPINB5, KCNA5, ESPNL, ADCY4, CLEC18B, SMPD1, TMEM185A, LRRC3, NT5DC4, DRD3, PCDHGA1, VWA3A, LYL1, IL19, ANKS4B,
P2RX2, ZFP92, SAMD5, TBX1, UTS2B, GOLGA8J, THEM5, GGN, TMEM184A, NLRP3, ICAM4, LKAAEAR1, R3HDML, GALP, MLC1, FOXG1, IL37, CCDC166, UBR1, IFNK, DUOXA1, RTN4RL1, TRPM1, TRPM5, ASAH2,
PATE1, SFN, EPX, PRSS22, CARD9, IL23R, ACKR2, C9orf50, PTGDR, KRTAP5-2, ECHDC2, EPO, PELO, AMER2, C19orf84, ADGRF5, VTCN1, PRSS21, AQP1, SIRT6, STOM, DDX4, CRCP, PRPF4, C2orf42,
ALOX12B, ZFAND5, UBE2S, SHISA5, CSDE1, DZANK1, NUP88, CCDC14, SZT2, WTAP, PDSS1, ARF5, FDFT1, CNDP2, FBXO15, MDGA1, ARHGEF18, PTDSS2, HELZ, HDIP1, DSCC1, ENPP1, FAM222B, CREBL2, ACTL6A,
SLC43A1, PIGC, DPP8, PCYT1B, MAT2A, DENND6A, EIF3M, EXPH5, ERO1A, TAF1, EGFL8, SLC35B4, CCDC43

Decreased expression (127):
- SEC14L6 (SEC14 like lipid binding 6)
- KCTD16 (potassium channel tetramerization domain containing 16)
- CATSPERQ (catsper channel auxiliary subunit theta)
- TEKTIP1 (tektin bundle interacting protein 1)
- VSTM4 (V-set and transmembrane domain containing 4)
- C5orf63 (chromosome 5 open reading frame 63)
- MYO15B (myosin XVB)
- DNM3 (dynamin 3)
- FAT4 (FAT atypical cadherin 4)
- ALDH1A1 (aldehyde dehydrogenase 1 family member A1)
- SOST (sclerostin)
- ZNF566 (zinc finger protein 566)
- MEOX2 (mesenchyme homeobox 2)
- MYRIP (myosin VIIA and Rab interacting protein)
- KIF19 (kinesin family member 19)
- HBQ1 (hemoglobin subunit theta 1)
- C1orf167 (chromosome 1 open reading frame 167)
- CHAF1A (chromatin assembly factor 1 subunit A)
- DPEP1 (dipeptidase 1)
- C17orf100 (chromosome 17 open reading frame 100)
- NDFIP1 (Nedd4 family interacting protein 1)
- UQCRB (ubiquinol-cytochrome c reductase binding protein)
- KIF12 (kinesin family member 12)
- MAPK15 (mitogen-activated protein kinase 15)
- ANK1 (ankyrin 1)
- TSGA10IP (testis specific 10 interacting protein)
- IL17RC (interleukin 17 receptor C)
- ARHGAP32 (Rho GTPase activating protein 32)
- NPSR1 (neuropeptide S receptor 1)
- RSPH6A (radial spoke head 6 homolog A)
- FLYWCH1 (FLYWCH-type zinc finger 1)
- ACTG2 (actin gamma 2, smooth muscle)
- NIPSNAP3B (nipsnap homolog 3B)
- BNIPL (BCL2 interacting protein like)
- LGI2 (leucine rich repeat LGI family member 2)
- IFI6 (interferon alpha inducible protein 6)
- GRHL3 (grainyhead like transcription factor 3)
- IL12RB1 (interleukin 12 receptor subunit beta 1)
- MPL (MPL proto-oncogene, thrombopoietin receptor)
- CHORDC1 (cysteine and histidine rich domain containing 1)
- SNX24 (sorting nexin 24)
- HGD (homogentisate 1,2-dioxygenase)
- ACTR10 (actin related protein 10)
- TSPAN31 (tetraspanin 31)
- CNTD1 (cyclin N-terminal domain containing 1)
- AARD (alanine and arginine rich domain containing protein)
- VSTM1 (V-set and transmembrane domain containing 1)
- EXT1 (exostosin glycosyltransferase 1)
- HSD11B1L (hydroxysteroid 11-beta dehydrogenase 1 like)
- CFAP206 (cilia and flagella associated protein 206)
- PVALEF (parvalbumin like EF-hand containing)
- SAXO4 (stabilizer of axonemal microtubules 4)
- CITED1 (Cbp/p300 interacting transactivator with ED-rich tail 1)
- MEIS3 (Meis homeobox 3)
- SLC60A2 (solute carrier family 60 member 2)
- PLA2G3 (phospholipase A2 group III)
- SMPD3 (sphingomyelin phosphodiesterase 3)
- NPM2 (nucleophosmin/nucleoplasmin 2)
- DLGAP4 (DLG associated protein 4)
- PTCH2 (patched 2)
- C1QTNF12 (C1q and TNF related 12)
- ZCCHC18 (zinc finger CCHC-type containing 18)
- NSG2 (neuronal vesicle trafficking associated 2)
- MON1A (MON1 vesicular trafficking associated A)
- KPNA5 (karyopherin subunit alpha 5)
- COL11A1 (collagen type XI alpha 1 chain)
- MFSD6L (major facilitator superfamily domain containing 6 like)
- RPF2 (ribosome production factor 2 homolog)
- DNAH10 (dynein axonemal heavy chain 10)
- THADA (THADA armadillo repeat containing)
- VASN (vasorin)
- GSTT2B (glutathione S-transferase theta 2B)
- TSTD1 (thiosulfate sulfurtransferase like domain containing 1)
- CLDN14 (claudin 14)
- TLE5 (TLE family member 5, transcriptional modulator)
- GABRR2 (gamma-aminobutyric acid type A receptor subunit rho2)
- RUMY3 (RUMY family member 3)
- OR2F1 (olfactory receptor family 2 subfamily F member 1)
- PRKAR2A (protein kinase cAMP-dependent type II regulatory subunit alpha)
- TAB3 (TGF-beta activated kinase 1 (MAP3K7) binding protein 3)
- RNF207 (ring finger protein 207)
- HTR2B (5-hydroxytryptamine receptor 2B)
- CFAP57 (cilia and flagella associated protein 57)
- XRCC3 (X-ray repair cross complementing 3)
- CDIP1 (cell death inducing p53 target 1)
- PRKCD (protein kinase C delta)
- SOBP (sine oculis binding protein homolog)
- STX16 (syntaxin 16)
- CTBP2 (C-terminal binding protein 2)
- NOTCH4 (notch receptor 4)
- PCDHB14 (protocadherin beta 14)
- ARSG (arylsulfatase G)
- AP3S2 (adaptor related protein complex 3 subunit sigma 2)
- PXMP4 (peroxisomal membrane protein 4)
- NCOA4 (nuclear receptor coactivator 4)
- ALKBH4 (alkB homolog 4, lysine demethylase)
- MRPS16 (mitochondrial ribosomal protein S16)
- CENPS (centromere protein S)
- CALB1 (calbindin 1)
- NUDT12 (nudix hydrolase 12)
- HSP90B1 (heat shock protein 90 beta family member 1)
- MTFR1L (mitochondrial fission regulator 1 like)
- CDRT4 (CMT1A duplicated region transcript 4)
- SMIM10 (small integral membrane protein 10)
- NPY5R (neuropeptide Y receptor Y5)
- USP50 (ubiquitin specific peptidase 50)
- YY2 (YY2 transcription factor)
- VSX2 (visual system homeobox 2)
- TMEM272 (transmembrane protein 272)
- ASL (argininosuccinate lyase)
- UPP2 (uridine phosphorylase 2)
- PSMD8 (proteasome 26S subunit, non-ATPase 8)
- C1QTNF7 (C1q and TNF related 7)
- NSF (N-ethylmaleimide sensitive factor, vesicle fusing ATPase)
- DLG3 (discs large MAGUK scaffold protein 3)
- CHAF1B (chromatin assembly factor 1 subunit B)
- PDXK (pyridoxal kinase)
- ACMSD (aminocarboxymuconate semialdehyde decarboxylase)
- GNL1 (G protein nucleolar 1)
- ZKSCAN3 (zinc finger with KRAB and SCAN domains 3)
- VRK3 (VRK serine/threonine kinase 3)
- RPP21 (ribonuclease P subunit p21)
- ACTR3 (actin related protein 3)
- STAU2 (staufen double-stranded RNA binding protein 2)
- DTYMK (deoxythymidylate kinase)
- PRRG1 (proline rich and Gla domain 1)
- FKRP (fukutin related protein)
